# EIF2AK3 knockdown 96h HCC515

Organism: Homo sapiens
Source: Enrichr library L1000 Kinase and GPCR Perturbations
Set type: genes differentially expressed after knockdown, knockout, mutation or overexpression of the named gene
Resource: https://clue.io/

Up-regulated or higher (300):
LIN7B, ATG4B, GPR157, RECQL5, MLL4, SGF29, RPL27, GALR2, EEF1A1, HNF4A, ZNF254, DNAJC4, LIM2, PCDHB8, PRX, CRYBA4, MED20, CNNM2, CHRNA3, PGS1, SIRT5, SH2B1, RPS3A, NHERF2, ALMS1,
COG2, B3GALT4, PMFBP1, FBXW4P1, LRRC3, FAM182B, POLE, RAPSN, OMP, CRX, DRD4, GPR173, DUX4L8, BFSP2, LINC01587, CYP2U1, TPSD1, GOSR2, NEU2, CYSLTR1, RPS15, IQCH, UBTF, NOVA2, KLF12,
KCNH4, GRM8, PRKN, RPS24, NPHP1, OSBPL7, ESS2, ATXN7L1, XRCC1, PTGS2, KIF26B, FLAD1, MAPK8IP3, GNAT1, NSUN5P1, INTS1, OXCT2, OR2F2, LOC100287483, CCAR2, SLC2A4, ASMTL-AS1, KRTAP5-9, NCR1, NBR2,
CDH15, PACS1, LDB1, ZNF839, SART1, GDF11, CDH20, HOXC5, ERICH1, ADCY8, KIF25-AS1, MYH14, CFAP410, C5AR2, MAP2K7, KCNQ4, WDR59, MBL1P, ZFPL1, SIGLEC8, ZNF695, ANP32CP, SNAPC4, LIMS3, SLC37A4,
RUNX2, EEF1AKMT2, HTR7, DNM2, PCDHGA11, RREB1, MVD, RPS14, BRF1, UBE2Q1, APC2, MECP2, ERGIC3, H4C13, CDX2, ATP2B3, DEF8, GPC1, SHH, MAN2C1, CACNA1B, MPL, S1PR5, COPS7B, DYRK1B,
MAFB, VAC14, IRX4, ZNF355P, WNT6, GON4L, CCNF, CES3, FGF22, ZBTB3, PCSK6, CEP131, CFAP46, EZH1, SLC6A2, OR3A2, PPIL2, MMP24, RPS27, DRD2, RPL3, HCN2, THAP9, TSKS, TMEM94,
LILRB5, DNASE1L2, TPT1, FANCA, ZNF224, YIF1B, GABRR1, KLRC4, KNG1, PRLR, LOC100507630, EIF4E2, FGF8, LMTK2, GPT, IFT54, DHRS12, LFNG, HEXA-AS1, IFNW1, LOC100129648, SLC25A42, RPSA, RPL23A, PPARA,
MAPK4, GALT, SYF2, LTB4R2, QPCTL, BMP3, AIRE, IKZF4, KREMEN2, NR2F6, FGF20, HMGB3P1, CA5B, MAPKAPK5, FSCN2, RPS23, VPS53, IGSF9B, MED25, OPN1SW, PFKL, WDR5B, FGF3, SLC26A1, NTN3,
HUWE1, NR5A1, CHPF2, RNF40, PPEF1, MTMR10, ELL, CCDC40, CCDC33, NYX, THAP4, FGD2, CRYBB1, GPR32, ADAMTS7, PCDHB17P, CAPN10, ANKMY1, ZSCAN2, PITX3, CEACAM4, TMEM53, KRT19P2, HSF1, RTL10,
VAV2, PRICKLE3, DOCK6, RBM12B-AS1, CREBZF, AMELX, RPS18, GPR135, ZZEF1, TJP3, RPL39, POU3F3, SCN11A, LATS1, PCBP2, SMIM8, EPO, ZNF221, GUCY1A2, CELA2B, MCF2, TRPV5, MASP2, RPL9, MTSS2,
PLEKHG3, TMEM8B, TLX2, THRA, PSORS1C1, H2AC18, RPL18, PSKH1, S1PR2, MPIG6B, E4F1, SLC9A3, TNK2, FRMPD1, POU2F2, IGH, HPS6, TCF3, RECQL4, TSSK2, FBXO24, SOX18, RPL32, PDE6A, RPL41,
HCG9, CTRL, DISC1, H2AC15, RPS10, LPL, VENTXP1, HAND2, RPL30, SAA3P, RPUSD2, SMUG1, MAGIX, RPL21, TRGV5, MASP1, ARHGDIA, PDGFB, SEMA3D, VSX1, CIITA, TBX1, CD2BP2, RPLP0, H4C1

Down-regulated or lower (300):
AAK1 ABCE1 ACKR2 ACP6 ADAM18 ADAM20 ADAMTS6 ADAMTS8 AGFG1 AGTR2 AKAP6 AKIRIN2-AS1 AMELY ANGEL2 ANK1 AOC2 AP4S1 ART1 ASIC3 ATP2C1 ATP6V1D ATP6V1G2 ATR AVPR1B BCL9
BLVRA BTN1A1 BTRC C12orf43 C2CD5 CACNA1A CAMSAP1 CBLB CCDC134 CCDC7 CCDC86 CCT2 CD226 CD28 CD6 CDK7 CDKL5 CEACAM21 CHD9 CLASP2 CLDN17 CLIP1 CLIP4 CLUL1 CMA1
CNGB3 CNNM1 CNTN5 CNTNAP1 COA1 COL13A1 COL19A1 COLGALT2 COX10 CPLANE1 CPSF4 CSF2 CSN1S1 CSN3 CST8 CYLC1 DCLK2 DGKE DHRS7 DLGAP1 DNM1 DONSON DPF3 DRC4 EDEM1
EIF2S1 EIF4G2 ELAC1 ELK4 EMSY EPHA2 EPHA5 ERC1 ERCC6L EXD2 EXOG EXOSC2 FAIM2 FAM13C FAM66D FBXO40 FHL3 FICD FRMD4B FSTL4 G3BP2 GCNT2 GDF15 GDF5 GJA9
GLE1 GNAO1 GNL3LP1 GNPDA1 GP5 GPATCH4 GPD2 GPR31 GPR45 GRAP2 GSPT1 GTF2H1 GUCY2D GZMM HECW1 HERC3 HERC4 HIF1AN HMGN1 HMOX2 HSD17B10 HSD17B11 HTR1E ICMT IDI2-AS1
IER2 IER3 IFNA6 IL11 IL1RAPL1 IL21 ILK INPP1 IQSEC3 IRS4 ITGA7 ITGB5 KCNAB3 KCNJ14 KCNQ3 KIF25 KLC2 KLHL22 KLHL23 KLHL4 KPNB1 KRT32 KRT84 KSR1 LALBA
LCOR LHCGR LIMK1 LMAN1L LOC100130331 LOC400084 LOC730227 LRRC37BP1 LRRC8E LY6G6E MACF1 MAGEL2 MAP1LC3C MATR3 MBNL1 MBTPS2 MCM3AP MCPH1 MED31 MINAR1 MMP27 MPC2 MPP3 MRPL44 MTHFR
MTMR8 N4BP2L2-IT2 NAA35 NACA2 NGFR NKX3-1 NLRP1 NPTX2 NRG1 NSUN7 NTRK3 NUP188 NUP88 NUP98 OAZ3 OR2B2 OR2H1 OR52A1 OR5I1 OR7A17 OR7C1 PARVA PBRM1 PCMT1 PCNA
PCNX2 PDLIM5 PDLIM7 PGM1 PHF2 PHF8 PHTF2 PIGA PIK3CB PISD PKD2L1 PKN2 PLEKHS1 PLK3 POPDC2 POU4F2 PPM1A PPP1R12A PREX2 PRKAA2 PRPF38B PRR3 PSG11 PVT1 PYGO1
RAD21L1 RAP1GAP RAPGEF2 RARS2 RASAL2 RBM26 RGS10 RPA1 RPAIN RRM1 RXYLT1 SCIN SCNN1G SEC23B SEC24D SEMA4F SHANK2 SHBG SLC26A4 SLC5A4 SLC6A5 SLC9A7 SMIM7 SOCS3 SORBS1
SOX10 SPACA1 SPECC1L SPN SRF SRSF3 SSX5 SSX7 STAG1 STARD8 STK17A STRN STRN3 SYDE1 SYNJ2 TAAR5 TAOK3 TAP2 TBL1Y TCP10L TLR6 TMCO1 TMEM151B TNFRSF10B TNFRSF10D
TNFSF11 TNIP3 TNK1 TOP3A TPI1 TRBV10-2 TRIB3 TRIM33 TRMO TRMT1 TRPC1 TSR1 TYMS TYRO3 UBA6 UBAP1 ULK2 WDR1 WWTR1 XRCC6 YY2 ZDHHC17 ZNF280A ZNF384 ZNF528
